Gene set: Srf KD mouse GSE1948 sample 1156
Species: Mus musculus
Database: Enrichr library Gene Perturbations from GEO
Study: GSE1948
Set type: genes differentially expressed after knockdown, knockout, mutation or overexpression of the named gene
Resource: http://www.ncbi.nlm.nih.gov/geo/

Up-regulated or higher (210):
Abcf1, Acvr2b, Adprh, Ago2, Alpl, Anapc5, Ap3d1, Apoc1, Apoe, Asns, Atf4, Brd4, Calm2, Cdc5l, Chaf1a, Chchd10, Chd4, Cisd1, Ckb, Cnot1, Cox6a1, Cox7b, Cox7c, Cst9, Ctsa,
Ctsd, Dctn1, Ddb1, Dhx30, Dnph1, Dpp7, Dtx1, Dync1h1, Eef1a1, Eef2, Eif3g, Elp3, Ewsr1, Fabp3, Fbxo15, Fkbp8, Fn1, Ftl1-ps2, Gapdh, Gjb3, Glmp, Gm10709, Gm11353, Gm15772, Gm6570,
Gm7367, Grn, Gsk3a, Gsta4, Guca2b, H1f10, H2ac6, H2az2, H3c11, H3c3, Hat1, Hck, Hdgf, Hdgfl2, Hsp90aa1, Hsp90ab1, Hspa8, Huwe1, Ifitm2, Igf2bp2, Itch, Bri3, Kat2b, Kif22, Klf10,
Klf2, Klf4, Klf9, Laptm5, Las1l, Ldhb, LOC67527, Mcm5, Mov10, Mrpl52, Mt1, Mt2, Mybl2, Myo10, Napsa, Ndufa7, Ndufb5, Ndufb7, Ndufv1, Nop56, Npm3, Nr0b1, Nucleolin, Pabpc1, Pald1,
Parp1, Pck2, Pdgfa, Pltp, Pmel, Pold1, Pold2, Polr2a, Polr2f, Ppdpf, Ppia, Prdx1, Prkcsh, Prss30, Psmd1, Psmd3, Ptges3, Lars1, Pttg1, Rab5a, Rabggtb, Rack1, Rpl10, Rpl10a, Rpl12-ps1,
Rpl13, Rpl14, Rpl19, Rpl23a, Rpl27a, Rpl27a-ps4, Rpl28, Rpl3, Rpl34, Rpl36, Rpl37, Rpl37a, Rpl41, Rpl5, Rpl6, Rpl7a, Rpl8, Rplp0, Rplp1, Rps10, Rps12, Rps16-ps2, Rps18-ps6, Rps19, Rps2,
Rps23, Rps24, Rps26, Rps27a, Rps27rt, Rps28, Rps3, Rps3a1, Rps4x, Rps6, Rps7, Rpsa-ps10, S100a13, Scamp3, Sec16a, Sf3b2, Sfmbt2, Shkbp1, Slc25a39, Slc29a1, Slc2a3, Smarcc1, Snhg1, Socs2, Sod1,
Spns1, Sprr1b, Sqstm1, Srrt, Strn4, Supt5, Syngr1, Taf10, Tbx3, Tcl1, Tcof1, Tfap2c, Tfcp2l1, Thrsp, Tkt, Tle3, Tnip1, Top2a, Tpt1, Trap1a, Trh, Trim28, Tuba1b, Tuba1c, Tubb2a,
Tubb5, Ubb, Ubtf, Uhrf1, Uqcr10, Uqcrc1, Vars1, Vps28, Ybx1, Yes1

Down-regulated or lower (390):
1110004F10Rik, 5730408K05Rik, Abce1, Acta2, Actb, Actg1, Actg2, Actn1, Actr2, Actr3, Adh5, ADSS, Akr1a1, Ankrd10, Ankzf1, Anp32b, Anxa1, Anxa2, Anxa3, Anxa5, Ap2m1, App, Arf1, Arfgap2, Arl2bp,
Arpc3, Asah1, Atox1, Atp1b3, Atp5f1c, Atp5if1, Atp5mj, Atp5mk, Atp5po, Atp6v0d1, Atp6v0e, Atp6v0e2, Atp6v1e1, Atp6v1g1, Atxn10, Banf1, Basp1, Bax, Bcap31, Bcl6b, Bex1, Bex4, Birc5, Blmh, Bmp4,
Bsg, Btf3, Btg2, Bud31, Bzw1, Ca2, Calm1, Capn2, Capza1, Capzb, Casp3, Ccn2, Ccne1, Cct3, Cct4, Cd151, Cd24a, Cd9, Cdc42, Cdc42se1, Cdk2ap1, Cdk4, Cdkn1c, Cfdp1, Cited2,
Ckap2, Cks1b, Clic1, Clns1a, Clta, Cnbp, Cog6, Col4a1, Commd6, Cops3, Coro1c, Cox5b, Cox7a2, Cript, Csrp2, Cstb, Ctnna1, Ctsl, Cyb5a, Dcaf13, Dctn3, Ddx5, Dhx16, Dmtn, Dppa4,
Dpy30, Dscaml1, Dstn, Dtymk, Dynll1, Eed, Ei24, Eif2s1, Eif2s3y, Eif3c, Eif3m, Eif4a1, Eif4a2, Eif4a3, Elovl5, Emc8, Emp1, Erh, Esd, Etf1, Exosc7, F11r, Fh1, Fkbp4, Frg1,
Fth1, G3bp2, Gbx2, Get3, Glrx3, Glud1, Glul, Gm10221, Gm10845, Gm11847, GM19286, GM20253, Gm3724, Gm7334, Gm7426, Gnai3, Gnas, Gnb1, Gng5, Golm1, Gspt1, Gtf2e2, Gtpbp4, H2ax, H3f3a,
H3f3b, Hbegf, Higd2a, Hikeshi, Hint1, Hmga2, Hmgn1, Hmgn2-ps1, Hnrnpa2b1, Hnrnpd, Hnrnpl, Hspa5, Hspd1, Hspe1, Hsph1, Id1, Id2, Igf2, Ipo5, Itgb1, Itm2b, Jagn1, Jpt1, Jund, Kdm3a,
Klf5, Kpna2, Kpnb1, Krt18, Krt8, Laptm4a, Ldha, Dld, Lgals1, LOC100045848, LOC100048884, LOC100503116, Lrrc59, Lsm3, Lsm4, Lsm7, Luc7l3, Mad2l1, Mapk6, Marchf5, Marcksl1, Mcl1, Mcm4, Mdh2, Mdm2,
Mest, Mfge8, Micos10, Morf4l1, Morf4l2, Mprip, Mrpl18, Mrpl35, Mrpl39, Ms4a1, Myadm, Myl12a, Myl12b, Nae1, Ndfip1, Ndufa8, Ndufa9, Ndufb8, Ndufv2, Nedd8, Nhp2, Nip7, Noct, Nomo1, Nop10,
Npm1, Nup107, Nup88, Nutf2, Ogfr, Id3, Orc6, Pa2g4, Pawr, Pcbp1, Pcna, Pcolce, Pdhb, Peg3, Perp, Pgls, Phb2, Phlda3, Pkm, Plin2, Plk2, Plp2, Pno1, Pnp, Polr1h,
Polr2d, Polr2g, Pomp, Pou5f1, Ppib, Ppid, Ppp1cc, Ppp1r18, Ppp2r1b, Prdx6, Prmt1, Prnp, Prpf38a, Psat1, Psma2, Psma3, Psma4, Psma5, Psma6, Psma7, Psmb2, Psmb5, Psmb6, Psmc6, Psmd14,
Psmd7, Psmd8, Psph, Ptma, Ptp4a1, Pmp22, Qdpr, Rab7, Rac1, Ran, Ranbp1, Rbbp4, Rbbp7, Rbm3, Rbm8a, Rcn2, Rhob, Rmnd5a, Rnf181, Rnps1, Rpa1, Rpl13a, Rps4l, Rraga, Rrm2,
Rsl24d1, Rtraf, S100a10, S100a11, S100a6, Sarnp, Sat1, Sdhd, Sec13, Sec61g, Selenoh, Senp3, Septin7, Serpinh1, Set, Sf3b6, Sfr1, Sgip1, Sidt2, Sinhcaf, Skap2, Slc25a4, Slc2a1, Slc4a7, Snrpd3,
Snrpe, Snrpg, Snu13, Sox11, Sox2, Sparc, Spats2, Sprr2j-ps, Srp14, Srsf3, Ssr2, Ssr3, St13, Stip1, Suclg1, Sugt1, Sumo1, Supt4b, Swi5, Taf9-ps, Tagln, Tcea1, Tceal9, Tcf15, Tdg,
Tgif1, Timm17a, Timm23, Tm9sf2, Tmed2, Tmod3, Tmsb10, Tmsb4x, Tomm20, Tomm5, Top1, Tpm4, Tsc22d1, Tuba1a, Tuba3b, Txnrd1, Uba2, Ube2n, Ubqln1, Ubr7, Unc50, Uqcrb, Uqcrh, Utp4, Vamp8,
Vapa, Vbp1, Vmp1, Vps29, Vps35, Wls, Xpo7, Ybx3, Ywhah, Ywhaq, Ywhaz, Zfp42, Zfp706, Zmat3, Zranb2
